TESPA1
Homo sapiens, Harmonizome dataset LINCS L1000 CMAP CRISPR Knockout Consensus Signatures

thymocyte expressed, positive selection associated 1.  (NCBI Entrez Gene Database, 9840)

Link: https://ncbi.nlm.nih.gov/gene/9840
Set type: gene perturbation
Association: gene-gene associations by differential expression of gene A following perturbation of gene B
Measurement: gene expression by L1000 assay

Increased expression (250):
PTK2 GNAS FABP4 CD93 SFRP1 NID1 CADM1 PRDX2 TCIM COL4A5 RGS5 MYH11 MBD1 BTBD3 ANOS1 MTUS1 CD36 HBB ID1 MS4A4A SOBP VWF PBX1 PLN AQP1
FXYD6 ADGRF5 CD302 RNASE1 ADH1B LAMP3 C7 TGM2 F13A1 NFIB PLAT ATP2A2 HEY1 SORBS1 CDH5 KANK2 TNS1 ACTG2 PLTP QKI IGF1 SPARC NES PDZD2 MYO5C
ALDH1A2 NR2F1 LAPTM4B CHRDL1 FRY DST FHL1 KIF20A RPS6KA2 LCP1 TPBG FASN SRSF1 MS4A6A ASAP1 RNF167 PAFAH1B1 CPE GANAB TMEM204 HYOU1 GPM6B COL4A6 COL15A1 TATDN2
SVIL SPARCL1 FLT1 SMARCA1 SYNM TBX3 CADPS2 LAMA2 NCAM1 SFTPC AOC3 HHEX LIMCH1 RNF130 TGFBI GPC3 ACTB WWTR1 TMSB15A MFAP4 IRAK1 LANCL1 TENT5A SRPRA PMP22
ACKR1 TBL1X ANO1 UNC13B ASPH FCGR2A FLNA MGP AGR2 DNAJA3 CPVL LRIG1 P2RY14 KIF14 CST3 PDE3B INPP5A DCHS1 RAMP3 A2M LAMA4 IRF8 LHFPL6 FOXF1 TCF4
MAF PODXL IL13RA2 CD209 MAGED1 WWC3 SORL1 RPN2 PER3 CHD9 RASSF2 LYVE1 PRKDC ARID4A TRMT5 MECOM FSTL1 COPA ADCY3 GOLGA8H DYNLL1 ABCA8 PLVAP ARHGAP29 ADAMTSL3
PTGIS ATXN1 NETO2 STON1 ARHGEF40 CD163 SAMHD1 THBD P4HB ADGRL2 FILIP1L RHOBTB3 RAD23A SPRY1 PRMT1 APOLD1 DIXDC1 GIMAP4 FZD6 RET BCL6 ECHDC2 PCSK5 NIBAN1 PLAGL1
FMO2 GRK5 APLP2 BST2 ITIH5 COL18A1 RAPSN HSPB8 CSRP3 DACH1 IMPDH2 MCAM NR4A2 ALDH1A3 SUCLG2 ELP1 HUWE1 MTHFD1 EPB41L3 EFNB2 RTL8C CHGB SRPX UBE2S HMBOX1
EPAS1 EDNRA FEZ1 NELL1 SLCO2B1 ZCCHC24 SETD5 HLA-DPA1 COL21A1 LMO3 ASF1B RNF144A DCLK1 KDR FBN1 GRIA2 NEBL ABCG1 ZNF589 SETBP1 DPT CENPF TBC1D4 LGR5 ENTPD1
AP1S2 LYST FBLN1 GATM ARAP3 CD99 RDX RUSC1 TJP2 PCDH17 ACADL PIP4K2B CSE1L MCM2 TLE4 LAMC1 PALMD DNMT3A CACNA2D2 IRS2 LPP GDI1 ANKS1A PGC SFTPD

Decreased expression (249):
GAPDH, TIMM22, GLOD4, PERP, HTRA1, FTH1, LCN2, CA12, PLAAT4, LGALS4, S100A8, KRT15, CSTA, CHI3L1, DSP, CYP1B1, S100A9, ADM, IPO13, GADD45A, CD9, AMDHD2, CTSD, CKS2, KLK10,
HOXC6, TPD52L1, CD38, KRT14, PITX3, SCGB2A1, CIAO3, BLNK, MZB1, TRAPPC6A, SCN3A, SLC38A1, S100A7, CEMIP, LRRC15, ATP6V1F, MT1X, PTK2B, H1-2, KRT5, CCL20, PYCARD, CTNND1, JMJD6, AOC1,
PHLDA2, ELF3, UBE2L6, BAMBI, MT1G, PI3, VAV3, GALNT3, CDH1, BUD31, RRAGC, GPNMB, MMP9, ANXA4, CAPN1, RAP1B, CRIPT, CYBA, VTCN1, SCGB1D2, ASS1, ISG20, MRPL18, NT5E, LGALS3,
DPEP1, LYN, TPST2, MAMLD1, SLPI, COMP, NOL3, ETNK1, NRXN2, NEU1, CAPG, STEAP1, KRT16, DIPK1A, MT1H, NPC2, KRT19, S100A14, STC2, THBS2, MAP7, SNAI2, DEF8, MT1HL1, CYP27B1,
SAT1, EMX2, SCPEP1, DEPTOR, CLDN7, TDO2, KLK5, PIK3CA, BHLHE41, ZNHIT1, ACOT13, TMEM126B, SERPINB2, SFRP4, NUPR1, SLC3A1, SAR1B, ITM2C, CLCA4, VCAM1, APOBEC3G, EMP1, CCK, MICB, IGLL1,
GJA1, VNN1, PRKCI, CPSF4, TSPO, VAMP8, CASP10, SERPINB1, MUC2, SLC14A1, FGB, ATP6V0E1, RGS10, AK5, DDIT3, PPP1R3C, GPR137B, SLC35D1, LAMTOR3, TRIM29, RHCG, LYRM4, RGS4, TM4SF4, CLTB,
RALA, PPBP, CRABP2, TMEM14A, CEACAM7, LCMT1, AHNAK, TMEM59, BTF3P11, CSTB, CD177, ESR1, MRPS18A, CAPZA2, MUC1, CTSZ, GALNT1, TRAPPC2L, GSTO1, KRT6B, BBLN, CLDN4, RAP2B, VSNL1, DDX21,
SMAGP, H1-3, MT2A, SLC38A2, CYP3A5, GHR, BIK, CD79B, MUC4, SWAP70, VAMP2, S100A10, BBOX1, PEG10, TVP23B, PDCD10, H2BC5, JUP, LGALS2, PDZK1IP1, COX7A2, ETHE1, MYL12B, MPC2, IER5,
ZFP36L2, ATP5MF, KRTAP1-1, SATB2, KLK11, ARHGAP22, S100A11, TP53TG1, TM9SF3, PPCS, DPP4, DOK5, PRRG1, POU2AF1, CD3D, YPEL5, ZNF277, RBX1, VPREB3, CRYAB, HSBP1, CXCL3, KLK6, HK2, H2AC6,
CXCL8, GCAT, PPIH, MYO6, TM4SF20, MAP2K3, TGIF1, COX5B, SCGB2A2, AEBP1, CLIC3, PSMB9, BPGM, E2F2, ZNRD2, KLK7, MAFF, TWF1, SLC1A1, EAF2, GRIA3, RPS27L, PSMG2, LY96
